Organism: Homo sapiens
Source: Harmonizome dataset NIBR DRUG-seq U2OS MoA Box Gene Expression Profiles
Set type: drug perturbation
Association: gene-drug perturbation associations by differential expression of gene following drug perturbation
Measurement: gene expression by RNA-seq

Increased expression (56):
FAU RPS15 RPS27 RPL37A RPL38 RPLP2 UBC NDUFB10 MRPL52 ATOX1 C19orf33 RPS5 TAGLN ROMO1 NDUFA11 RPS7 RPL18 RPS29 TIMP1 POLR2L PSMB6 NDUFAF8 RPL18A UQCC3 DDTL
LGALS1 UQCR11 PSMB3 BLVRB RPS3 NDUFS7 KRT18 ZNRD2 SNRPD2 RNF223 S100A6 NDUFA3 RPS10 CXCL8 ATP5MC1 PRDX5 UQCR10 GSTP1 BCAT1 RPL15 RPL35A HSP90AB1 TSTD1 ATP5ME MT1E
SSR4 RPL31 PSMB7 TIMM17B HDGF SNX8

Decreased expression (44):
- DHRS2 (dehydrogenase/reductase 2)
- MYL6 (myosin light chain 6)
- NFKBIA (NFKB inhibitor alpha)
- PKM (pyruvate kinase M1/2)
- ATP6V0C (ATPase H+ transporting V0 subunit c)
- RPL11 (ribosomal protein L11)
- ERBIN (erbb2 interacting protein)
- HNRNPAB (heterogeneous nuclear ribonucleoprotein A/B)
- DUSP12 (dual specificity phosphatase 12)
- ACTG1 (actin gamma 1)
- PDZD11 (PDZ domain containing 11)
- PPM1G (protein phosphatase, Mg2+/Mn2+ dependent 1G)
- ATXN7L3 (ataxin 7 like 3)
- MAGED1 (MAGE family member D1)
- YBX1 (Y-box binding protein 1)
- ATP6AP1 (ATPase H+ transporting accessory protein 1)
- CRIP2 (cysteine rich protein 2)
- ID1 (inhibitor of DNA binding 1)
- FHL2 (four and a half LIM domains 2)
- UBFD1 (ubiquitin family domain containing 1)
- C1orf216 (chromosome 1 open reading frame 216)
- USP9X (ubiquitin specific peptidase 9 X-linked)
- PHGDH (phosphoglycerate dehydrogenase)
- TMED9 (transmembrane p24 trafficking protein 9)
- POTEF (POTE ankyrin domain family member F)
- TRIR (telomerase RNA component interacting RNase)
- TLN1 (talin 1)
- VPS72 (vacuolar protein sorting 72 homolog)
- APLP2 (amyloid beta precursor like protein 2)
- SPPL2A (signal peptide peptidase like 2A)
- GTF2IRD1 (GTF2I repeat domain containing 1)
- PCGF2 (polycomb group ring finger 2)
- DNMT1 (DNA methyltransferase 1)
- PMAIP1 (phorbol-12-myristate-13-acetate-induced protein 1)
- CDAN1 (codanin 1)
- MARCKSL1 (MARCKS like 1)
- FSTL1 (follistatin like 1)
- ACTN1 (actinin alpha 1)
- GNAI2 (G protein subunit alpha i2)
- PACS1 (phosphofurin acidic cluster sorting protein 1)
- TUBB (tubulin beta class I)
- PSMF1 (proteasome inhibitor subunit 1)
- ARF1 (ARF GTPase 1)
- HNRNPM (heterogeneous nuclear ribonucleoprotein M)

Set: BF-44-HD37_0.1uM
Dose=0.1uM, 3-[5-[[5-(4-Chlorophenyl)-1,2,4-oxadiazol-3-yl]amino]-2-methylphenyl]-1,7-dimethyl-1,6-naphthyridin-2-one, Angiogenesis Inhibitors;KIT (C-KIT) Inhibitors;PDGFRalpha Inhibitors;PDGFRbeta Inhibitors targeting KIT, PDGFRA, PDGFRB (Novartis, 44200047)
Link: https://pubchem.ncbi.nlm.nih.gov/compound/44200047
